CPD001 PC3 24H-camptothecine (s,+)-10.0
Homo sapiens, Enrichr library LINCS L1000 Chem Pert

Set type: genes differentially expressed after treatment with a drug or compound
Resource: https://clue.io/

Up-regulated or higher (147):
YRDC, RFC5, PPIA, ANO1, ARSD, TMEM143, TRMT13, GZMH, CD44, BTN2A2, ITGB5, CACNA1D, ATP2B2, ARHGAP12, NR2E3, APRT, CCDC91, CD74, NUPR1, EDA2R, CAPRIN2, HUNK, DDRGK1, PPP1CA, AMOTL2,
EDEM3, HRH3, MLN, NPM1, OAS1, OR7C1, ATAD2, DICER1, NPBWR2, KDM4A, PMPCA, ARHGAP35, C11orf71, ATP2B3, HAVCR1, PNP, LAMP2, PMP22, KDM4C, ZNF329, HERC6, RARB, EHD2, PRCP, SLC75A1,
DNAJC6, CHMP4A, ITPK1, ARHGAP33, UBE2C, TM6SF1, TAX1BP1, EPS8, IL1A, DDX31, NR2F6, DDX49, ABHD2, NOX4, ITM2B, DCSTAMP, EI24, GRB10, RNF34, EMC7, RAB3GAP1, PVR, FOXO1, DAP, IL17RC,
ALDH1L1, NPR2, AP2S1, LILRB3, NRXN2, GTF2E2, CCDC59, ITGB3, ATP2B1, LPIN1, CYP51A1, RTN3, RAD51C, ST3GAL6, PHKB, HUS1, LILRA2, KIF18B, MARS1, FN1, DTNA, ATF4, CDC14A, LOC57399, ATP2A3,
LY75, MRPL19, FBXW10B, ATXN1, GABBR2, PNLIPRP2, NR0B1, HAB1, FAM234B, TRIM13, C6orf62, BCL2L13, PACSIN3, EN1, CASP1, GALR2, TM4SF1, NTRK2, APLP2, KCNMA1, CCND3, PTPN6, PPFIBP2, PKLR, RNF39,
NR4A3, DPT, LMX1B, INVS, IL16, WSB2, NR0B2, SUV39H1, OGT, HLA-DRA, PTGDR, MAB21L1, APOE, ERBB3, HCG4B, NRTN, BRD3OS, TCF12, ARL6IP1, TCP10L3, TBC1D1, WNT7A

Down-regulated or lower (203):
ACSBG1, FTSJ1, CENPE, CUL9, EML3, B9D1, NUP62, AKR1C1, HK2, CRYZ, ATP5MJ, CTNND1, SPATA6L, CD63, PPAT, CKLF, ESRRA, GYG2, DRD5, KAT6A, GPR161, ERLIN1, CPPED1, GOLGA7, TFDP1,
NELFB, NUP93, CFLAR, HSPB1, CCL18, CASP10, ABI2, PHKG2, CNOT7, COMP, BIRC2, ITGB5, CCDC6, ASGR2, FABP6, RBM48, FBXO5, SNHG20, COASY, KCNJ5, ANG, GRM7, ADD3, SDHB, CDK6,
EXOG, RITA1, MINDY1, ABCC8, OXCT1, FAM222B, IL4R, FAM13A, RFC5, ACSF2, APOC4, SLC35F6, C1QB, CACNB1, GABRR2, ACTR5, CIAO3, IARS2, CHN2, BRCA2, KIF2C, EGR1, ILK, ARPP19, CHRNG,
LSR, BMP7, CUL5, CRYGA, CPNE1, COMT, FOXI1, CA11, RAB21, STX4, COMMD4, CREB1, ATG12, BNC2, CPNE6, PRR5, AMIGO2, CAPRIN1, CHD4, CD55, CENPS, ALDH4A1, HAX1, CLPS, ABCF2,
DGKZ, CTNND2, FERMT2, CTSE, CCZ1, NPRL2, AKR1A1, PRR7, IFNA21, ADAM17, AGPAT1, GAST, AMT, FDFT1, CDK8, CROCCP3, CCDC144A, EDN1, FOXF1, FAM107A, ARHGAP1, FANCI, CBX4, CDHR1, GATA2,
ALDH7A1, EIF1, AKIRIN2-AS1, CAMK2B, ARFIP2, HCN2, LINC00574, ANK3, AMMECR1, ASF1A, GRAMD1B, IKBKB, BBS4, CTBP1, ABCB8, RAP1GAP, FGFR2, RAC2, ACTB, EVX1, DBP, NUP133, CTR9, HLA-DQB2, DENR,
MAMLD1, CTRB2, CYB5R4, UBE2J1, BHLHE40, CAPNS1, COL1A1, ANGPTL2, DIAPH1, EDA, MIF, CLN3, CNTNAP2, CALB2, EDNRA, INF2, BET1, H1-6, APEH, FBLN1, BABAM2, GTF2H5, UTP25, CD81, FANCL,
AKT2, CSPG5, ADAM28, QTMAN, ADM, SYNGR3, HMG20B, CCT8L2, PPARG, DEFB1, COL19A1, CUL4A, EPHB2, ANKRD12, PDHX, CYP2D6, C9orf78, CRHR1, CEP131, NIPSNAP1, CDKN2A-AS1, EP300, GRN, FOSL1, TBP,
EIF2B3, NOP14-AS1, AMZ2
